CRCGN008_HEPG2_24H:K20
Homo sapiens, Harmonizome dataset Carcinogenome Chemical Perturbation Carcinogenicity Signatures

clofibrate 10.86 um perturbation at 24 h in HEPG2 (Carcinogenome)

Set type: small molecule perturbation
Association: gene-small molecule perturbation associations by differential expression of gene following small molecule perturbation
Measurement: gene expression by L1000 assay

Increased expression (29):
- HLA-DMA (major histocompatibility complex, class II, DM alpha)
- VGLL4 (vestigial like family member 4)
- UBQLN2 (ubiquilin 2)
- ABCC5 (ATP binding cassette subfamily C member 5)
- CDC45 (cell division cycle 45)
- KCNK1 (potassium two pore domain channel subfamily K member 1)
- PRKCH (protein kinase C eta)
- TIAM1 (TIAM Rac1 associated GEF 1)
- ANO1 (anoctamin 1)
- HEBP1 (heme binding protein 1)
- CEBPZ (CCAAT enhancer binding protein zeta)
- TBP (TATA-box binding protein)
- CDCA4 (cell division cycle associated 4)
- CHN1 (chimerin 1)
- YTHDF1 (YTH N6-methyladenosine RNA binding protein F1)
- NFKBIE (NFKB inhibitor epsilon)
- ZNF589 (zinc finger protein 589)
- KIF20A (kinesin family member 20A)
- PMM2 (phosphomannomutase 2)
- DDX42 (DEAD-box helicase 42)
- APBB2 (amyloid beta precursor protein binding family B member 2)
- LOC122526780 (uncharacterized LOC122526780)
- PIGP (phosphatidylinositol glycan anchor biosynthesis class P)
- MAPKAPK5 (MAPK activated protein kinase 5)
- GNA15 (G protein subunit alpha 15)
- PALB2 (partner and localizer of BRCA2)
- EPHA3 (EPH receptor A3)
- NMU (neuromedin U)
- HELZ (helicase with zinc finger)

Decreased expression (28):
- OXA1L (OXA1L mitochondrial inner membrane insertase)
- ZNF586 (zinc finger protein 586)
- GOLT1B (golgi transport 1B)
- LDHD (lactate dehydrogenase D)
- PCCB (propionyl-CoA carboxylase subunit beta)
- TLCD3A (TLC domain containing 3A)
- ADI1 (acireductone dioxygenase 1)
- DERA (deoxyribose-phosphate aldolase)
- ALDH1A1 (aldehyde dehydrogenase 1 family member A1)
- SNX7 (sorting nexin 7)
- RFC2 (replication factor C subunit 2)
- CD320 (CD320 molecule)
- LGMN (legumain)
- CCNB1 (cyclin B1)
- HMGCS1 (3-hydroxy-3-methylglutaryl-CoA synthase 1)
- FIS1 (fission, mitochondrial 1)
- CRK (CRK proto-oncogene, adaptor protein)
- CASP3 (caspase 3)
- EXT1 (exostosin glycosyltransferase 1)
- AZGP1 (alpha-2-glycoprotein 1, zinc-binding)
- ECSIT (ECSIT signaling integrator)
- PDGFD (platelet derived growth factor D)
- BCKDHA (branched chain keto acid dehydrogenase E1 subunit alpha)
- PDHX (pyruvate dehydrogenase complex component X)
- DNAJB6 (DnaJ heat shock protein family (Hsp40) member B6)
- ETS1 (ETS proto-oncogene 1, transcription factor)
- SPAG4 (sperm associated antigen 4)
- E2F5 (E2F transcription factor 5)
